Organism: Homo sapiens
Source: Harmonizome dataset Tahoe Therapeutics Tahoe 100M Perturbation Atlas
Set type: drug perturbation
Association: gene-drug perturbation associations by differential expression of gene following drug perturbation
Measurement: gene expression by RNA-seq

Increased expression (100):
- BIRC3 (baculoviral IAP repeat containing 3)
- MT2A (metallothionein 2A)
- TMSB10 (thymosin beta 10)
- MBNL1 (muscleblind like splicing regulator 1)
- ZMYND8 (zinc finger MYND-type containing 8)
- TOP2A (DNA topoisomerase II alpha)
- MT1X (metallothionein 1X)
- AKAP12 (A-kinase anchoring protein 12)
- ERRFI1 (ERBB receptor feedback inhibitor 1)
- TXNIP (thioredoxin interacting protein)
- ANKRD28 (ankyrin repeat domain 28)
- NEDD4 (NEDD4 E3 ubiquitin protein ligase)
- FKBP5 (FKBP prolyl isomerase 5)
- TAF1D (TATA-box binding protein associated factor, RNA polymerase I subunit D)
- ZBTB38 (zinc finger and BTB domain containing 38)
- TPX2 (TPX2 microtubule nucleation factor)
- KLF9 (KLF transcription factor 9)
- MBNL2 (muscleblind like splicing regulator 2)
- TOP1 (DNA topoisomerase I)
- SRGN (serglycin)
- TBC1D8 (TBC1 domain family member 8)
- SET (SET nuclear proto-oncogene)
- EIF2S2 (eukaryotic translation initiation factor 2 subunit beta)
- RBM39 (RNA binding motif protein 39)
- FGD4 (FYVE, RhoGEF and PH domain containing 4)
- TXNRD1 (thioredoxin reductase 1)
- HMMR (hyaluronan mediated motility receptor)
- MKI67 (marker of proliferation Ki-67)
- ESYT2 (extended synaptotagmin 2)
- DUSP12 (dual specificity phosphatase 12)
- ANXA2 (annexin A2)
- NAMPT (nicotinamide phosphoribosyltransferase)
- CKAP5 (cytoskeleton associated protein 5)
- IGF2BP2 (insulin like growth factor 2 mRNA binding protein 2)
- ZBTB16 (zinc finger and BTB domain containing 16)
- CAMKMT (calmodulin-lysine N-methyltransferase)
- ATP1A4 (ATPase Na+/K+ transporting subunit alpha 4)
- WAC (WW domain containing adaptor with coiled-coil)
- PTPRG (protein tyrosine phosphatase receptor type G)
- PRPF8 (pre-mRNA processing factor 8)
- CREBRF (CREB3 regulatory factor)
- PTPN11 (protein tyrosine phosphatase non-receptor type 11)
- YAP1 (Yes1 associated transcriptional regulator)
- EFNA5 (ephrin A5)
- PRKDC (protein kinase, DNA-activated, catalytic subunit)
- EIF5B (eukaryotic translation initiation factor 5B)
- BASP1 (brain abundant membrane attached signal protein 1)
- NCOR1 (nuclear receptor corepressor 1)
- KIF5B (kinesin family member 5B)
- DIAPH3 (diaphanous related formin 3)
- SMC4 (structural maintenance of chromosomes 4)
- RPL23 (ribosomal protein L23)
- MYOF (myoferlin)
- PHF20 (PHD finger protein 20)
- UBC (ubiquitin C)
- DPYD (dihydropyrimidine dehydrogenase)
- RFC3 (replication factor C subunit 3)
- NAP1L1 (nucleosome assembly protein 1 like 1)
- PDE4D (phosphodiesterase 4D)
- RPS3 (ribosomal protein S3)
- ZNF609 (zinc finger protein 609)
- CDC42SE2 (CDC42 small effector 2)
- LMBR1 (limb development membrane protein 1)
- KLF6 (KLF transcription factor 6)
- RSRC1 (arginine and serine rich coiled-coil 1)
- TTK (TTK protein kinase)
- TNPO1 (transportin 1)
- RSF1 (remodeling and spacing factor 1)
- LATS2 (large tumor suppressor kinase 2)
- ALCAM (activated leukocyte cell adhesion molecule)
- FMNL2 (formin like 2)
- CKAP2 (cytoskeleton associated protein 2)
- MAP2K1 (mitogen-activated protein kinase kinase 1)
- NUCKS1 (nuclear casein kinase and cyclin dependent kinase substrate 1)
- EEF2 (eukaryotic translation elongation factor 2)
- BAZ2A (bromodomain adjacent to zinc finger domain 2A)
- AKAP13 (A-kinase anchoring protein 13)
- MIS18BP1 (MIS18 binding protein 1)
- CALM2 (calmodulin 2)
- PUM2 (pumilio RNA binding family member 2)
- HSPA4 (heat shock protein family A (Hsp70) member 4)
- TSC22D3 (TSC22 domain family member 3)
- SEMA3C (semaphorin 3C)
- RDX (radixin)
- BRD8 (bromodomain containing 8)
- PNISR (PNN interacting serine and arginine rich protein)
- ZC3H13 (zinc finger CCCH-type containing 13)
- NIPBL (NIPBL cohesin loading factor)
- NKTR (natural killer cell triggering receptor)
- AHCTF1 (AT-hook containing transcription factor 1)
- DDX56 (DEAD-box helicase 56)
- SBNO1 (strawberry notch homolog 1)
- ZFHX3 (zinc finger homeobox 3)
- ASPM (assembly factor for spindle microtubules)
- DDX46 (DEAD-box helicase 46)
- KIAA1328 (KIAA1328)
- KPNB1 (karyopherin subunit beta 1)
- TBC1D5 (TBC1 domain family member 5)
- CCNH (cyclin H)
- CENPF (centromere protein F)

Decreased expression (100):
- GAPDH (glyceraldehyde-3-phosphate dehydrogenase)
- IGFBP3 (insulin like growth factor binding protein 3)
- PLOD2 (procollagen-lysine,2-oxoglutarate 5-dioxygenase 2)
- FNDC3B (fibronectin type III domain containing 3B)
- ERO1A (endoplasmic reticulum oxidoreductase 1 alpha)
- CD44 (CD44 molecule (IN blood group))
- HSP90B1 (heat shock protein 90 beta family member 1)
- NDRG1 (N-myc downstream regulated 1)
- HILPDA (hypoxia inducible lipid droplet associated)
- VIM (vimentin)
- SMAD3 (SMAD family member 3)
- KCNMA1 (potassium calcium-activated channel subfamily M alpha 1)
- UACA (uveal autoantigen with coiled-coil domains and ankyrin repeats)
- ATXN1 (ataxin 1)
- PTMA (prothymosin alpha)
- SERPINE2 (serpin family E member 2)
- ASPH (aspartate beta-hydroxylase)
- LDHA (lactate dehydrogenase A)
- TRIO (trio Rho guanine nucleotide exchange factor)
- DTNA (dystrobrevin alpha)
- NT5E (5'-nucleotidase ecto)
- MACF1 (microtubule actin crosslinking factor 1)
- IER3 (immediate early response 3)
- FLNB (filamin B)
- HSPA5 (heat shock protein family A (Hsp70) member 5)
- PKM (pyruvate kinase M1/2)
- SAMD4A (sterile alpha motif domain containing 4A)
- SEMA3A (semaphorin 3A)
- BHLHE40 (basic helix-loop-helix family member e40)
- ERC2 (ELKS/RAB6-interacting/CAST family member 2)
- PHLDB2 (pleckstrin homology like domain family B member 2)
- EGR1 (early growth response 1)
- NR3C1 (nuclear receptor subfamily 3 group C member 1)
- RIGI (RNA sensor RIG-I)
- ANKRD37 (ankyrin repeat domain 37)
- ZC3HAV1 (zinc finger CCCH-type containing, antiviral 1)
- ZSWIM6 (zinc finger SWIM-type containing 6)
- BTG1 (BTG anti-proliferation factor 1)
- LOC112694756 (uncharaterized LOC112694756)
- FN1 (fibronectin 1)
- PTK2 (protein tyrosine kinase 2)
- DGKD (diacylglycerol kinase delta)
- GPRC5A (G protein-coupled receptor class C group 5 member A)
- PRKCA (protein kinase C alpha)
- BMPR2 (bone morphogenetic protein receptor type 2)
- RABGEF1 (RAB guanine nucleotide exchange factor 1)
- EGFR (epidermal growth factor receptor)
- SQSTM1 (sequestosome 1)
- ITGA2 (integrin subunit alpha 2)
- SEMA4B (semaphorin 4B)
- FMN1 (formin 1)
- NAV3 (neuron navigator 3)
- HOOK2 (hook microtubule tethering protein 2)
- ATP2B1 (ATPase plasma membrane Ca2+ transporting 1)
- OSMR (oncostatin M receptor)
- CAPRIN2 (caprin family member 2)
- NAV2 (neuron navigator 2)
- NCEH1 (neutral cholesterol ester hydrolase 1)
- PDGFA (platelet derived growth factor subunit A)
- MAP4K4 (mitogen-activated protein kinase kinase kinase kinase 4)
- SIPA1L3 (signal induced proliferation associated 1 like 3)
- PBX3 (PBX homeobox 3)
- SDC4 (syndecan 4)
- WSB1 (WD repeat and SOCS box containing 1)
- RAD51B (RAD51 paralog B)
- DSCAM (DS cell adhesion molecule)
- MARK3 (microtubule affinity regulating kinase 3)
- CTNNA1 (catenin alpha 1)
- MARCKS (myristoylated alanine rich protein kinase C substrate)
- NGLY1 (N-glycanase 1)
- ATP13A3 (ATPase 13A3)
- SLC4A7 (solute carrier family 4 member 7)
- SPAG9 (sperm associated antigen 9)
- SNX14 (sorting nexin 14)
- ABTB2 (ankyrin repeat and BTB domain containing 2)
- ENO2 (enolase 2)
- TPT1 (tumor protein, translationally-controlled 1)
- RAI14 (retinoic acid induced 14)
- TM4SF1 (transmembrane 4 L six family member 1)
- SPOCK1 (SPARC (osteonectin), cwcv and kazal like domains proteoglycan 1)
- FNIP1 (folliculin interacting protein 1)
- SVIL (supervillin)
- FTH1 (ferritin heavy chain 1)
- VEGFA (vascular endothelial growth factor A)
- SH3KBP1 (SH3 domain containing kinase binding protein 1)
- PYGL (glycogen phosphorylase L)
- UGCG (UDP-glucose ceramide glucosyltransferase)
- DST (dystonin)
- IGF2 (insulin like growth factor 2)
- JUN (Jun proto-oncogene, AP-1 transcription factor subunit)
- AGAP1 (ArfGAP with GTPase domain, ankyrin repeat and PH domain 1)
- CDCP1 (CUB domain containing protein 1)
- YWHAZ (tyrosine 3-monooxygenase/tryptophan 5-monooxygenase activation protein zeta)
- RUNX1 (RUNX family transcription factor 1)
- SPATS2L (spermatogenesis associated serine rich 2 like)
- GPC5 (glypican 5)
- DENND1A (DENN domain containing 1A)
- ZBTB20 (zinc finger and BTB domain containing 20)
- HERC4 (HECT and RLD domain containing E3 ubiquitin protein ligase 4)
- PITPNC1 (phosphatidylinositol transfer protein cytoplasmic 1)

Gene set: Dexamethasone_SW 1271
Dexamethasone perturbation in SW 1271 cell line (Tahoe Therapeutics)
